Set: Torin-1
Species: Homo sapiens
Database: Enrichr library LINCS L1000 Chem Pert Consensus Sigs
Set type: genes differentially expressed after treatment with a drug or compound
Resource: https://maayanlab.cloud/sigcom-lincs/#/Download

Up-regulated or higher (244):
ABCA1, ABCC3, ABCG1, ADAM28, ADGRG6, ADRB2, AHNAK2, AKAP9, AKT3, ALDH1A3, AMDHD2, AMIGO2, AMOTL2, ANP32B, ANXA3, ANXA4, ATP5MC2, ATP9A, BTF3, BTG1, C2CD5, CAMK2N1, CBLB, CCN1, CCN2,
CCNB1IP1, CCNG2, CD55, CD8A, CDK19, CDK5RAP3, CDK7, CHIC2, CIRBP, CLDN4, COL9A2, CRTAP, CSGALNACT1, CYTH1, DALRD3, DEPP1, DEPTOR, DHRS3, DKK1, DNMBP, DSP, DUSP4, DUSP6, EDN1, EEF1B2,
EEF1D, EEF2, EFEMP1, EFNA1, EGFR, EIF2D, EIF2S3, EIF3D, EIF3E, EIF3F, EIF3H, EIF3L, EIF3M, EIF4A2, EIF4B, EMP1, EPCAM, ETHE1, EXOSC5, EZH1, F2RL1, F3, FBL, FBXW4, FHL2,
FOSB, FOSL1, FOXO3, FST, FXR1, GAB2, GABRP, GADD45B, GALNT7, GATAD1, GNLY, GOLGA8A, GRN, HAUS4, HBP1, HDAC5, HES1, HMGA1, HMGA2, HNMT, HNRNPA1, HSD17B11, IER3, IFITM1, IFITM2,
IFITM3, IGBP1, IGF1R, IL1B, IMPDH2, INHBA, IPO7, IRS1, IRS2, ITGB4, ITGB5, ITPR3, JMJD1C, KANK1, KCNN4, KLF6, KLF7, KLHDC2, KRT18, LAMC2, LETMD1, LGALS3, LIF, LTA4H, LXN,
MACF1, MAFF, MAP2K5, MARCKS, MET, MFGE8, MGLL, MLPH, MMP7, MNT, MTA1, MYC, MYOF, NAP1L1, NET1, NKG7, NOP53, NPDC1, NPIPA1, NPIPB3, NPM1, NSA2, NSUN5, NT5E, OFD1,
OSBPL1A, OXA1L, PABPC4, PCMTD2, PGLS, PHB2, PHLDA1, PIGP, PILRB, PIM1, PLAU, PMPCB, POLR1D, PPP2R5C, PRF1, PRSS23, PSIP1, PTCH1, RALGDS, RAP1GAP2, RBMX, RGS10, RNF44, RNMT, RPL10,
RPL10A, RPL12, RPL14, RPL26, RPL29, RPL35A, RPL36, RPL5, RPS25, RSL1D1, SAT1, SEMA3C, SERPINB2, SERPINE1, SFRP4, SH3BP4, SH3YL1, SINHCAF, SLC16A6, SLC25A6, SLC35E2B, SLC75A1, SMAD3, SMYD2, SNCA,
SORL1, SOX4, SOX9, SPATA20, SPRY2, SPRY4, SPSB3, SRPX, STON1, STX1A, SYT17, TACSTD2, TCFL5, TFPI2, TGFB1I1, TGFBI, TGIF1, TGM2, THG1L, TIPARP, TM4SF1, TMCO6, TNFRSF21, TNIP1, TOMM20,
TPM1, TPM2, TRAPPC6A, TRIP6, TSPAN4, TTC17, TUG1, TXNIP, UBXN1, UTP14A, VPS51, WDR45, WEE1, WWTR1, YBX3, ZFAND1, ZIC1, ZNF277, ZNF83

Down-regulated or lower (243):
LSM1, CSRP2, CFB, SLC26A3, GSTA1, TUBA4A, RNF6, GPX2, MGAT2, HSPA14, INSIG1, GCLM, ABAT, PITX1, PELI1, HMGN5, CLCA4, PIR, LMO4, DHCR24, SSX2IP, SDF2L1, BST2, QPRT, CCDC86,
SLC33A1, PHGDH, CYCS, ABCB1, IFIT1, GTF2A2, UFD1, TAP1, CHAC1, EAF2, CEACAM5, PDZK1, TFRC, DNAJB1, PSAT1, TIMM8B, FASN, JPT1, COX7B, HSD17B7, ATP5MC3, HSPH1, NDUFA6, TSC22D3, IDH1,
MLLT11, CXCL13, CLU, EPHX1, CFH, PARM1, MX1, IDI1, GSTM3, MRPL42, TIMM17A, AKR1C2, NSF, RIT1, ARPC5L, AGT, PCDH9, SLC61A1, UCHL3, SNRNP25, SC5D, FDFT1, TMT1A, RAB5IF, ACACA,
DHCR7, STIP1, AKR1B10, HMGCS1, PGK1, EBP, CEACAM7, CYP4B1, INHBE, CHORDC1, CCND3, XPOT, SLC30A1, SLC7A5, LSS, ATP6V1D, SCD, NR2F6, ATG4A, JMJD6, CALML4, PEX3, CA2, PSMD14, DDIT4,
HSPB8, NUCB2, RGS2, HIGD1A, CYP51A1, NAT1, ICMT, FADS2, ALDOC, CDKN1A, ABCD3, ALB, ABCB6, FASTKD5, HSPA4L, OSBPL11, HYOU1, SEC24D, DCXR, TMEM50B, MSRB1, SAR1B, MANF, SLC25A20, FADS1,
SDC2, MSMO1, SUB1, FAM162A, FDX1, ECI2, ITM2A, ADI1, DNAJA1, TIGAR, GINS2, PGAM1, ARG2, TUBG1, RPS6KA1, PPP1R3C, SERPINA1, ELOVL6, CEACAM1, PSME2, POLR3B, ABHD3, ITGAE, APOB, PSMD1,
NAAA, HAT1, SLC31A1, LRRC59, GDE1, FABP1, SQLE, AKR1C3, NSDHL, BNIP3, P4HA1, FEN1, SSR1, TRIM38, TXNDC9, ASNS, DBI, SPTSSA, GGH, ACAT2, ARMCX3, CLGN, TMED5, AKR1C1, FOLR1,
CEBPG, SELENOT, FKBP14, ISG15, TMCO1, CDK2AP2, SEC23A, CLIC2, MYCBP, PIK3R3, RHOB, HSPE1, TMEM70, HGD, UQCRFS1, ACSL3, HMGCR, PSMD11, GLRX2, CBS, CCNC, PEA15, BCHE, PLOD2, HSPB1,
DCPH1, CDC25A, SESN1, G6PD, ETF1, FDPS, SLC1A1, COPS4, KIAA0232, MPC2, JCHAIN, GOT1, HSPA5, ATF5, UCHL1, AK4, RDH11, PCP4, TSPAN13, SCPEP1, ATP1B3, CBR1, CSTA, PRDX2, KPNA2,
CKS2, SRPRB, PSMD12, BAG2, IL1R2, TRAPPC3, CYB5A, ABHD6, UGT2B17, FGL2, PNP, HSPA1A, HMOX1, SORD, ME1, GCH1, EMP3, APOA1
